SB 225002
Homo sapiens, Harmonizome dataset DeepCoverMOA Drug Mechanisms of Action

Link: https://pubchem.ncbi.nlm.nih.gov/compound/3854666
Set type: drug perturbation
Association: gene-small molecule associations by differential expression of gene following small molecule perturbation
Measurement: protein expression by mass spectrometry

High expression (100):
IGFBP2 CST6 FSTL1 TROAP ALDOB ZBTB38 SMTN SGO2 IGFBP6 CDT1 COL1A1 F5 CPA4 CCN1 KIF20A ALDH8A1 GPD1 APOE AURKA ZNF445 ITM2B F10 RAB36 UBE2S GSTA1
HBA1 NPDC1 VTN KIFC1 TP53 CBLL1 JUN RNF149 ANLN FGFBP1 H2BC26 DKK1 TNFRSF10D TIMP1 QSOX1 CDCA8 SERPINE1 TIMP3 CDKN1A BIRC5 COL14A1 PSAP CCDC158 TIMP2 PRC1
TDG INCENP CLU CCN2 GTSE1 TNFRSF12A KMT5A TPX2 CENPF F3 CENPE ASPM KIF23 LRRK2 MCPH1 F2 KIF18A TAGLN PIMREG LRRC8B SHQ1 F13A1 FOSL1 CCNB1 ADPRHL1
CILP2 UQCRB NDFIP1 MTFMT RHOB PLK1 ABCC9 PLEKHG1 LSM5 GALNT14 DMGDH NUDT14 ETS2 FN1 TACSTD2 MORF4L2 FOSB POTEE DLGAP5 KIF11 HSPA8 MRPL16 RACGAP1 ZNF776 GAS2L3

Low expression (100):
- PTPN18 (protein tyrosine phosphatase non-receptor type 18)
- CXXC5 (CXXC finger protein 5)
- MEX3C (mex-3 RNA binding family member C)
- TBC1D31 (TBC1 domain family member 31)
- RGPD8 (RANBP2 like and GRIP domain containing 8)
- LIMCH1 (LIM and calponin homology domains 1)
- SDC1 (syndecan 1)
- FBXO5 (F-box protein 5)
- MARCHF6 (membrane associated ring-CH-type finger 6)
- DYNLT2B (dynein light chain Tctex-type 2B)
- NOVA2 (NOVA alternative splicing regulator 2)
- MID1IP1 (MID1 interacting protein 1)
- ZIC2 (Zic family zinc finger 2)
- FAM199X (family with sequence similarity 199, X-linked)
- C6orf141 (chromosome 6 open reading frame 141)
- TAF10 (TATA-box binding protein associated factor 10)
- MCEE (methylmalonyl-CoA epimerase)
- SNX8 (sorting nexin 8)
- ZFHX4 (zinc finger homeobox 4)
- CLSPN (claspin)
- CCNA2 (cyclin A2)
- C15orf61 (chromosome 15 open reading frame 61)
- XTBD1 (XRN2 binding domain containing 1)
- EXO1 (exonuclease 1)
- GLRX5 (glutaredoxin 5)
- SP110 (SP110 nuclear body protein)
- TNS2 (tensin 2)
- ZNF770 (zinc finger protein 770)
- TOX2 (TOX high mobility group box family member 2)
- CKAP2L (cytoskeleton associated protein 2L)
- HOXA10 (homeobox A10)
- CEP78 (centrosomal protein 78)
- FAM20C (FAM20C golgi associated secretory pathway kinase)
- DUSP6 (dual specificity phosphatase 6)
- DDX52 (DExD-box helicase 52)
- YAP1 (Yes1 associated transcriptional regulator)
- TRNP1 (TMF1 regulated nuclear protein 1)
- ZIC5 (Zic family zinc finger 5)
- CHST12 (carbohydrate sulfotransferase 12)
- E2F8 (E2F transcription factor 8)
- ING2 (inhibitor of growth family member 2)
- UHMK1 (U2AF homology motif kinase 1)
- TENT2 (terminal nucleotidyltransferase 2)
- ISG20L2 (interferon stimulated exonuclease gene 20 like 2)
- GTF2IRD1 (GTF2I repeat domain containing 1)
- HOXB7 (homeobox B7)
- ASAP3 (ArfGAP with SH3 domain, ankyrin repeat and PH domain 3)
- SREBF1 (sterol regulatory element binding transcription factor 1)
- PABIR1 (PP2A Aalpha (PPP2R1A) and B55A (PPP2R2A) interacting phosphatase regulator 1)
- ZDHHC5 (zDHHC palmitoyltransferase 5)
- ODC1 (ornithine decarboxylase 1)
- S100PBP (S100P binding protein)
- RRP36 (ribosomal RNA processing 36)
- SLC35B1 (solute carrier family 35 member B1)
- COL6A2 (collagen type VI alpha 2 chain)
- VCF1 (VCP nuclear cofactor family member 1)
- HELB (DNA helicase B)
- ESCO2 (establishment of sister chromatid cohesion N-acetyltransferase 2)
- SENP1 (SUMO specific peptidase 1)
- CCNE2 (cyclin E2)
- PRR36 (proline rich 36)
- ATAD2 (ATPase family AAA domain containing 2)
- ZNF664 (zinc finger protein 664)
- MGRN1 (mahogunin ring finger 1)
- TCOF1 (treacle ribosome biogenesis factor 1)
- TSLIG1 (tRNA splicing ligase complex subunit 1)
- CRIPT (CXXC repeat containing interactor of PDZ3 domain)
- ZNF395 (zinc finger protein 395)
- KLF13 (KLF transcription factor 13)
- TACC1 (transforming acidic coiled-coil containing protein 1)
- PDCD11 (programmed cell death 11)
- RUSC2 (RUN and SH3 domain containing 2)
- RRM2 (ribonucleotide reductase regulatory subunit M2)
- RUFY3 (RUN and FYVE domain containing 3)
- PLAUR (plasminogen activator, urokinase receptor)
- MTUS1 (microtubule associated scaffold protein 1)
- PTPRU (protein tyrosine phosphatase receptor type U)
- RFFL (ring finger and FYVE like domain containing E3 ubiquitin protein ligase)
- LRR1 (leucine rich repeat protein 1)
- DDX10 (DEAD-box helicase 10)
- TPGS2 (tubulin polyglutamylase complex subunit 2)
- MAST3 (microtubule associated serine/threonine kinase 3)
- CCDC71 (coiled-coil domain containing 71)
- POLR2I (RNA polymerase II subunit I)
- RRAS (RAS related)
- PCLO (piccolo presynaptic cytomatrix protein)
- TCTN3 (tectonic family member 3)
- REST (RE1 silencing transcription factor)
- LPIN1 (lipin 1)
- NIFK (nucleolar protein interacting with the FHA domain of MKI67)
- MXRA7 (matrix remodeling associated 7)
- RIPOR1 (RHO family interacting cell polarization regulator 1)
- EHBP1 (EH domain binding protein 1)
- SCARA3 (scavenger receptor class A member 3)
- PDLIM2 (PDZ and LIM domain 2)
- RBM23 (RNA binding motif protein 23)
- CDC25B (cell division cycle 25B)
- ANKMY2 (ankyrin repeat and MYND domain containing 2)
- SEMA4C (semaphorin 4C)
- LZTS2 (leucine zipper tumor suppressor 2)
